Organism: Rattus norvegicus
Source: Enrichr library DrugMatrix
Set type: genes differentially expressed in rat or human cells and tissues after a compound
Resource: https://ntp.niehs.nih.gov/drugmatrix/

Up-regulated or higher (295):
Slpi Vamp5 Ctss Pccb Nomo1 Rpl29 Ypel3 Htra3 Bag3 Ndufs2 Psmd4 Cryab Gsta2 Tmem50a Rps8 Nop53 Serpini2 Dsp Npy Pln Ttc1 Fam162a Xdh Kank1 Tmcc2
Mrps35 Prph Mybpc3 Hmox1 Tpt1 Vps51 Rps7-ps20 Atp5mf Alas2 Rps17 Rsad2 Pik3ip1 Csrp3 Sptbn1 Foxa3 Lmcd1 Ube2b Ak3 Ivns1abp Jam2 Kcna2 Gda Gpihbp1 Wdr45 Ybx1
Fgf9 S100a4 Ap2m1 Ccl6 Clu Cd63 Pan3 Mrps5 Abra Pnrc1 Ifngr1 Tgoln2 Ptgr1 Pttg1ip Gpx3 C1qa Pecr Fh Ghdc Dusp2 Nupr1 Mgat3 Nlrp6 Rpl10 Itm2c
Ccdc28a Ip6k1 Tmed9 Bzw2 Oas1k Itgb1 Myl11 Ppp1cb Tns1 Gal Alas1 Fcgrt Rpl32 Gclm Lamp2 Decr1 Tspan12 Glul Vwf Ctsf Prodh1 Rbbp7 Pnpla2 Tnfsf12 Fkbp5
Hrg Rps10 Acta1 Ldaf1 Gpc1 Diaph1 Cpt1b Cd36 Cpd Slc25a4 Mtus1 Tsc22d3 Retreg1 Atp5f1c Fmo1 Hprt1 Rpl12 Sult1a1 Agrn Hspb7 Pabir1 Tcp11l2 Smarcc1 Pdk4 Smad5
Obscn Baiap2 Trir Pld2 Isca1 Psmd2 Rrp7a Dab2ip Bud31 Acadl Myh9 Hspa8 Tnf Selenop Zfp36l2 Cyp4b1 Fahd2a Perp Mmp14 Ldhb Ndrg1 Ptp4a3 Sorbs1 Rnase4 Serping1
Eif3h Clic5 Mgp Ybx3 Rps3a Srsf5 Ramp2 Rps6 Cebpd Esam Nipsnap1 Popdc2 Id1 Gatad2b Ezr Abcb6 Arhgap21 Ppfibp1 Folr1 Nptxr Ywhae Eif5b-ps1 Lmod2 Kars1 Bpgm
Ndufa5 Sparc Slc7a6 Tmod1 Sulf2 Inhbe Faap24 Acadvl LOC100125365 Arl8b Rnasek Nrbp2 Id3 Nme2 Os9 Urod Tpd52l1 Lrg1 Hmgb1 Lamb2 Rps20 Sparcl1 Wbp1l Uqcrh Mustn1
Anpep Psmc2 Cox7b Glod5 Klf4 Lrp1 Gpnmb S100a9 Sesn1 Retsat Rps11 Fbln2 Sdcbp Rab11a Fabp4 Ccng1 Gstp1 Mdh2 Hmga2 Pdp1 Wbp2 Cdipt Fhl1 Tacr1 Son
Rps15 Capn15 LOC120101643 Xirp1 Lgals3 Use1 Tagln2 Fgl2 Khk Fbxw5 Slc4a1ap Dapk1 C1qb Med1 Tgm2 Vim Pxmp2 Nek7 Casq2 Rapgef5 Tnni2 Cblb Plat Irak1 Srsf11
Sod1 Rack1 Ece1 Khdc4 Pts Capg Chchd3 Cox5a Pecam1 Crat Sox18 Acss2 Actn2 Psma6 Psmc1 Ndufs6 Pde4dip Mxd4 Adora3 Alox15 Luc7l2 Herpud1 Lyz2 Asic3 Rps19
Mfge8 Tarbp2 Dcn Mfn2 Anxa5 Sln Bola1 Zfp36l1 Ehd1 Lamtor2 Scn7a Npm1 Dusp11 C1qc Enc1 Psmb4 Etfb Apoe Ehd2 Lypla1

Down-regulated or lower (305):
Gja1 Mrps33 Uqcrc2 Tmed7 Mims1 Rtl8a Vdac2 Acadm Hadhb Cdv3l1 Rbpms2 Mrpl28 Eef1b2 Banf1 Ndufb10 Tuba1b Plod1 Tubb5 Rpl23 Pkig Atp5mc3 Tnni3 Rbpms Pkdcc Pdlim3
Rangrf Mrps12 Raly Ddx6 Akt1 Mcrip2 Cd74 Atp5f1a Atp5mc2 Mrfap1 Tmem82 Slc38a2 Egln3 Mtm1 Sar1b Slc48a1 Atp5f1d Psmb7 Mrps16 Mrpl17 Ndufaf8 Egln1 Rhot1 Tsc22d4 Pmm2
Flna Timm23 Prkar2a Pcsk6 Cxxc5 Rnpep Selenof Doc2g Ywhah Napa Mrpl45 Trap1 Serpinh1 Mtch2 Hspb8 Plpp7 Timm21 Hspe1 Pacsin3 Rnf7 Emc6 Pacc1 Tmem14c Arf4 Kgd4
Pcca Hibadh Uqcc1 Sec11a Snw1 Sypl1 Akr1a1 Fth1 Tcea3 Atp1b1 Snrnp27 Prps1 Hhatl Clpx Ckm Mpc1 Dlat Mdh1 Cs Dmac1 Lynx1 Fads3 Gask1b Ppif Wdr83os
Araf Cox7a2l Hnrnpm Tob2 G0s2 Klc1 Ngdn Esd Cdc42 Vegfa Spink8 Serbp1 Rab3a LOC685548 Grpel1 Snx3 Dram2 Cavin3 Maf1 Pla2g5 Ndufb5 Cavin2 Rnf114 Tmem126a Sf3b2
Uncx Tmem50b Fblim1 Ppa1 Ttn Tpm4 Hadh Ppp1r14c Wls Ptpn11 Bsg Bola3 Penk Pitpnb Rab11b Ldhal1 Lix1l Cul3 Hrc Puf60 Echs1 Igfbp5 Macrod1 Pnpt1 Dnpep
Manf Azi2 Marcksl1 Larp4b Mavs Iqsec2 Tmem65 Psme1 Mrps25 Kansl2 Trim28 Nid2 Slc35f5 Cops9 S100a16 Cd1d1 Hacd1 Micos10 Manbal Ptpa Serf2 Emc10 Mtx2 Hikeshi Atp5pb
Tnni3k Sert1 Hmgn1 Cox6a2 Pgam1 Zfand6 Nnt Cdk19 Tcp1 Rpl6 Tomm22 Txnip Slc12a7 Immt Ola1 Col4a1 Phb2 Schip1 Gars1 Ehd4 Apoo Coa5 Rad23b Tubb4b Phospho1
Ltbp4 Mrps7 Lsm5 Atp5mc1 Tsen34 Rcan2 Cuta Tfrc Gnat3 Spcs3 Myadm Tfam Lias Ube2l3 Cisd1 Bckdk Lage3 Pgk1 Tspan3 Iars1 Mef2a Akr1b1 Ctbp1 Mrps9 Tceal9
Zeb1 Mrps24 Ppp1r18 Wdr1 Sh3bgr RT1-Da Hopx Actl6a Sdhb Ccdc141 Mlip Tjp1 Fmc1 Nrep Rere Acsl1 LOC312678 Efnb3 Usp5 Tardbp Idi1 Dyrk2 Tmem38a Btbd1 Tmem256
Atp5po Ppp2r1b Tmem147 Itgb1bp2 Hsbp1 Oxa1l Timm17a Tigar Coq10a Vegfb Pole4 Bckdhb Ldha Mmp15 Trim63 Mrpl16 Plpp3 Man1c1 Csde1 Fam111a Bri3 Mcee Hnrnpk St3gal6 Ddit4l
Rarres2 Mrpl42 LOC690109 Calm2 Cox10 Col5a1 Abca1 Apln Vdac3 Sdhd Lrrfip2 Dhrs11 Trim72 Fuom Ndufb11 Pacsin2 Adprhl1 Calm3 Emc2 Cmbl Cav1 Hspa5 C18h18orf32 Fhl2 Timm10
Slc25a3 Ddi2 Nap1l4 Cycs Txn1

Set: Clonidine-6 mg/kg in Water-Rat-Heart-1d
